# JAK2_activemutant_178_GSE44961

Organism: Homo sapiens
Source: Enrichr library Kinase Perturbations from GEO
Set type: genes differentially expressed after knockdown, knockout, mutation or overexpression of the named gene
Resource: http://www.ncbi.nlm.nih.gov/geo/

Up-regulated or higher (300):
ABCC2 ACSM3 ADAMTSL4 ADH5 AHCTF1 AIFM1 AKAP3 ALAD ALDOA ALG11 ALS2 ANGPTL4 ANKFN1 ANKRD33 ANKRD33B APOM ARG2 ARHGEF37 ASS1 ATG4D ATP1B1 ATP6V1G2 AURKAIP1 BAG1 BAZ1B
BCAR1 BCORL1 BRWD3 C14orf180 C19orf18 C9orf50 CA7 CACNB4 CCDC121 CCDC73 CCR4 CCR5 CCT8 CDH22 CDO1 CER1 CHMP3 CHRM5 CHRNA4 CLCN1 CLNS1A CLXN CMA1 CNOT8 COBLL1
COL11A2 COX16 COX5A CPOX CPT2 CRAT CREM CRHR2 CRP CST9L CXCL17 CYP46A1 DAP3 DBF4 DCLK1 DDAH1 DDX51 DLD DMRT1 DNAJB5 DOK7 DPP3 DSCAM DTL DUSP14
ECSIT EEF1AKMT2 EEPD1 EIF3D EIF3I ELAVL1 EMP2 ENTPD4 EPHX2 F7 FABP9 FANCD2OS FASTKD4 FGB FGF1 FMN2 FRMPD4 GALK1 GART GAS1 GHDC GJA10 GLIPR2 GLRX5 GLYCTK
GNAL GORASP2 GPR162 GPS1 GRAMD2B GTSE1 HARS2 HBZ HCN2 HIGD1A HMGA1 HNRNPR HOMER1 HOXA3 HPGDS HSF4 HSPH1 HYDIN IFNE IFRD2 ISYNA1 ITGB1BP2 KBTBD3 KCNQ5 KCTD20
KIAA0319 KIF2B KIF5A KLC2 KRT12 KRT20 LAMB1 LDLRAD4 LETM1 LGR5 LPAR2 LPCAT2 LSMEM1 LYAR MAMDC4 MAP2K4 MB21D2 MELK MEP1A MEST METTL6 MIF MINPP1 MLH1 MMP7
MORF4L2 MRPL48 MRPS7 MTFR1 MTHFD1 MUS81 MYL11 MYOC NAA20 NBN NBR1 NDUFAF1 NDUFAF4 NEK3 NHERF1 NHP2 NIFK NLRP5 NME1 NQO1 NR1H3 NRIP3 NUDT19 NUP93 NXPE4
ODAD3 ODC1 OR10J1 OR2T6 OR4D2 OR4Q3 OR5K1 OR6C68 OSR1 PACC1 PACSIN3 PARK7 PAX9 PCNX1 PCSK2 PDE6G PELI3 PFDN2 PHF5A PIK3C2A PKLR PLA2G1B PLPP4 PLXDC1 POLD1
POLR1G POPDC1 PPA1 PPID PPP2CA PPP2R2D PPP2R5D PPP4C PPP4R1 PRKAR1B PRODH2 PRPF19 PRPS1 PRR16 PSMA2 PSMD13 PTPN7 RAB11FIP4 RAB9B RANBP1 RASL10B RASSF8 RELN RHO RIC3
RPE65 RPS2 RPS8 RRP12 RRP15 RRP9 SAMD7 SCN2B SCRIB SEMA3B SESN2 SF3A1 SFRP5 SH3PXD2A SHISA2 SIN3B SLC25A15 SLC25A30 SLC71A1 SPAM1 SPATC1 SPHK1 SPPL2B SPTBN2 SRPK1
STAB2 STIL STOX2 STRAP STYK1 SYBU SYNPR TACC2 TCFL5 TGIF1 THOP1 THRB TIAM2 TIMM50 TIMM8A TIMM9 TMEM14C TMEM201 TMEM9 TNFSF12-TNFSF13 TNPO3 TRAF4 TRAP1 TRAPPC11 TRNP1
TRPV3 TRPV6 TSEN2 TSR3 TTC19 TTC21A TUBA1A UBE2R2 UBQLN1 UCN UPK3A UQCRC1 USP14 VAMP1 VPS11 WDCP WDR31 WDR77 WFDC5 ZCCHC4 ZGPAT ZNF212 ZNF454 ZNF784 ZUP1

Down-regulated or lower (300):
SLC68A1, ANKRD44, CIBAR2, CARD14, XCR1, GANC, SURF4, MATN3, MYBPC1, ZFX, TAGAP, TXLNG, EPC2, SYNGR3, GALNTL5, LGI3, ZNF804A, CRIP3, SNAPIN, CLCN5, B3GNT3, PARP11, ACOT4, RASGRP2, TXNDC16,
SGIP1, TMEM69, PLXNA4, TMEM175, PDLIM2, PIK3CG, ZC3H12B, GRINA, PRDM8, GID4, MAPKAPK2, HAS3, ARL14EPL, PHACTR1, FXYD1, SLC4A3, SLC44A2, CNIH3, IKZF4, SNRPN, APLN, CLEC4M, KRT14, PDE4A, XKR4,
SPOP, ATG12, PDE4C, OR2B6, OR5M11, SSBP3, CTSE, MYNN, SLC13A2, AASDH, TMC5, RNASET2, MOXD1, VAV1, PCDH10, SHISA7, AKR1C4, NXNL1, DIMT1, GPR85, TMPRSS11D, MDM2, SLC26A3, PWWP3B, GNAQ,
LAMP2, MLXIP, H2AC4, CGAS, DLGAP4, LRCOL1, SKIL, SCN1A, FLRT3, KLF13, CAV3, SEL1L3, NFRKB, GP9, PTH, KCNJ14, CEACAM16, RTL3, FCRLA, OR4C16, AGPAT3, PDGFC, GUCA2B, SLC15A5, KCTD7,
CCBE1, RNF216, RANBP6, DNAJC7, FSTL5, ACSS3, PHF2, KCNK13, KCTD19, SYN1, LOC101928761, IL16, PTBP3, ASB1, STK32A, UBE2J2, CACNA1B, GABRA6, SDK2, CFHR1, PHF11, SPTBN4, RASGRF1, ASGR2, PAX7,
SELENON, LGALS4, BEST3, PPP4R3B, SCRN1, ABCC3, FAM181B, DACH1, SERPINA1, GRK1, TERF2IP, VCL, KCNA7, STYX, SRPK3, SERPINA12, RPL5, SMIM7, ABCC12, GGN, EIF3K, CTNND1, EIF5B, TMEM174, RPS6KC1,
EFHB, CD274, USP12, ACSM5, GOLGA2, KLRB1, RPS20, PRRG4, TEAD3, C16orf54, PHF1, GAB2, PRKRA, GALP, SLC38A2, TRIM56, ARHGAP28, RAB3B, AHI1, PRM3, MMRN2, HM13, ABI3, BAMBI, GPR156,
TRIM9, SLAIN2, STK4, PAM, GOT1L1, CALB1, NRXN1, CALR3, LHFPL6, OAS1, UGT3A1, VSIG2, TMBIM4, OR52K2, LRRC15, MEI1, HYAL4, RGR, H2AC21, PRP4K, SSH1, PPP1R13B, MTMR11, IL12A, OR6C3,
THAP7, IL36G, AVIL, MSH4, PLIN5, DLEC1, UPF2, DHRS9, CTNNAL1, CYLD, LTB, OSBPL6, KDM5C, ACSBG2, OR13A1, MOK, ITPR2, TLE6, BRSK2, MTRF1L, PCDHB2, STRA6, ETFBKMT, SLC7A4, SH3BGRL3,
SLC9A8, CELF2, HELZ, UBE3A, FAM78B, CAPN5, LYPLA2, UBE2D2, PRKACB, PDGFRL, TMEM40, SOX17, CARS1, FKBP6, RPL3L, OR4L1, IRF2, ZKSCAN2, CLRN1, FBXO6, ITPRIP, DBN1, SLC25A34, SERTAD2, ADCY9,
MMP3, AP1M2, IL17F, SLC18A2, KIAA1755, INS, EPB42, G0S2, PITPNA, KIF1B, GIMAP4, SMIM14, CD164, ITGAX, SLU7, RIMKLA, CXCL2, WBP1L, ARMC10, UNC13D, USP46, SYT7, TAF9B, POLD4, KCNN3,
FLOT2, KRTAP13-2, FHDC1, HARBI1, GPR31, MNX1, AP3B2, ING4, DNASE1, PF4, HOXC5, RPL39, PVALB, CDC42EP3, MBTPS2, VPS28, AMPD3, PLCG1, DYRK1B, TH, TXNIP, EIF2AK2, MARK2, FOLR2, HDGFL3

Study: GSE44961
